LJP007 PC3 24H-dasatinib-10
Homo sapiens, Enrichr library LINCS L1000 Chem Pert

Set type: genes differentially expressed after treatment with a drug or compound
Resource: https://clue.io/

Up-regulated or higher (63):
- GPX2 (glutathione peroxidase 2)
- SULT1C2 (sulfotransferase family 1C member 2)
- PGGHG (protein-glucosylgalactosylhydroxylysine glucosidase)
- ATP8A1 (ATPase phospholipid transporting 8A1)
- TCN1 (transcobalamin 1)
- VNN1 (vanin 1)
- BTG1 (BTG anti-proliferation factor 1)
- ENPP2 (ectonucleotide pyrophosphatase/phosphodiesterase 2)
- HEPH (hephaestin)
- GATM (glycine amidinotransferase)
- NTS (neurotensin)
- CST1 (cystatin SN)
- H2AC6 (H2A clustered histone 6)
- FZD5 (frizzled class receptor 5)
- S100P (S100 calcium binding protein P)
- DBI (diazepam binding inhibitor, acyl-CoA binding protein)
- TSPAN13 (tetraspanin 13)
- CAPN3 (calpain 3)
- NUPR1 (nuclear protein 1, transcriptional regulator)
- ETV1 (ETS variant transcription factor 1)
- NEFH (neurofilament heavy chain)
- SERPINA1 (serpin family A member 1)
- DPP4 (dipeptidyl peptidase 4)
- PHGDH (phosphoglycerate dehydrogenase)
- FGG (fibrinogen gamma chain)
- CDH11 (cadherin 11)
- H2BC5 (H2B clustered histone 5)
- SOX9 (SRY-box transcription factor 9)
- DKK1 (dickkopf Wnt signaling pathway inhibitor 1)
- TIAM1 (TIAM Rac1 associated GEF 1)
- SELENOP (selenoprotein P)
- LAMP2 (lysosome associated membrane protein 2)
- IFI44L (interferon induced protein 44 like)
- CPB1 (carboxypeptidase B1)
- LGALS3BP (galectin 3 binding protein)
- FCGBP (Fc gamma binding protein)
- PAN2 (poly(A) specific ribonuclease subunit PAN2)
- CRYAB (crystallin alpha B)
- FST (follistatin)
- SLC39A4 (solute carrier family 39 member 4)
- C5 (complement C5)
- PTP4A1 (protein tyrosine phosphatase 4A1)
- IFI44 (interferon induced protein 44)
- CEACAM6 (CEA cell adhesion molecule 6)
- AGR2 (anterior gradient 2, protein disulphide isomerase family member)
- HERPUD1 (homocysteine inducible ER protein with ubiquitin like domain 1)
- LGALS3 (galectin 3)
- PELI1 (pellino E3 ubiquitin protein ligase 1)
- AQP1 (aquaporin 1 (Colton blood group))
- MARCKSL1 (MARCKS like 1)
- CHGB (chromogranin B)
- KCTD14 (potassium channel tetramerization domain containing 14)
- MS4A3 (membrane spanning 4-domains A3)
- TENT5A (terminal nucleotidyltransferase 5A)
- MYLK (myosin light chain kinase)
- TPD52 (tumor protein D52)
- TBX3 (T-box transcription factor 3)
- CPA3 (carboxypeptidase A3)
- TSPAN8 (tetraspanin 8)
- IFITM1 (interferon induced transmembrane protein 1)
- ADD3 (adducin 3)
- SPATA20 (spermatogenesis associated 20)
- TESC (tescalcin)

Down-regulated or lower (29):
- LAPTM5 (lysosomal protein transmembrane 5)
- NOX4 (NADPH oxidase 4)
- EMP1 (epithelial membrane protein 1)
- MYH10 (myosin heavy chain 10)
- NMU (neuromedin U)
- TSPYL5 (TSPY like 5)
- KIF20A (kinesin family member 20A)
- CDC20 (cell division cycle 20)
- ARHGAP29 (Rho GTPase activating protein 29)
- ME2 (malic enzyme 2)
- GADD45B (growth arrest and DNA damage inducible beta)
- SPOCK1 (SPARC (osteonectin), cwcv and kazal like domains proteoglycan 1)
- ZMYM2 (zinc finger MYM-type containing 2)
- FAM3C (FAM3 metabolism regulating signaling molecule C)
- SERPINE1 (serpin family E member 1)
- TXNDC9 (thioredoxin domain containing 9)
- ALDH1A2 (aldehyde dehydrogenase 1 family member A2)
- S100A2 (S100 calcium binding protein A2)
- COG7 (component of oligomeric golgi complex 7)
- KIF14 (kinesin family member 14)
- FOSL1 (FOS like 1, AP-1 transcription factor subunit)
- DTL (denticleless E3 ubiquitin protein ligase adapter)
- IGFBP7 (insulin like growth factor binding protein 7)
- IGFBP3 (insulin like growth factor binding protein 3)
- PHTF2 (putative homeodomain transcription factor 2)
- LOXL2 (lysyl oxidase like 2)
- POLE2 (DNA polymerase epsilon 2, accessory subunit)
- GPRC5A (G protein-coupled receptor class C group 5 member A)
- FABP5 (fatty acid binding protein 5)
